Set: PM20D1
Species: Homo sapiens
Database: Harmonizome dataset LINCS L1000 CMAP CRISPR Knockout Consensus Signatures
Description: peptidase M20 domain containing 1 (NCBI Entrez Gene Database, 148811)
Link: https://ncbi.nlm.nih.gov/gene/148811
Set type: gene perturbation
Association: gene-gene associations by differential expression of gene A following perturbation of gene B
Measurement: gene expression by L1000 assay

Increased expression (250):
IFIT1, PAK1, IFI44L, PLN, S100A7, DEGS1, OAS1, RNASE6, PBX3, TNFSF10, NVL, HNMT, RPS4Y1, FBP1, KCTD12, CAMK2N1, COG7, PDZK1IP1, ISG15, BPHL, CTSH, IFIT3, OAS2, IFI44, RIGI,
MX2, CRYBG1, OAS3, LY86, BHLHE41, PODXL, MS4A6A, HERC5, DKK1, CX3CR1, CRYAB, CPVL, MRPL57, RAMP1, CD200, ACTA2, SERPINF1, RSAD2, CLEC11A, NFKBIE, ENPP1, MXRA5, HOXC6, RGS10, RAB25,
MX1, TRIM14, AP1S2, USP18, RNF128, SPINK2, CD93, SAMHD1, SELL, HERC6, TMEM38B, SPATS2L, DOK5, PLAAT3, PYCARD, HDAC9, NUDT4, TDRD7, KCNJ15, FABP7, AMACR, ASRGL1, SH3YL1, NREP, THBS2,
NELL1, VCAN, AFF1, GNA14, TOX3, NQO2, FZD4, POLR1D, AAMDC, BBOX1, IFI27, NOTCH3, RBM47, SET, SKAP2, AKIRIN1, PIPOX, BHMT, AOC1, ATXN1, GPR183, BAMBI, IRF7, IFIT5, ACOX2,
DIAPH2, FGL2, CEP15, CAVIN3, RAP2C, FERMT1, DDX60, RNASET2, PRUNE2, PJA2, UBE2G2, NKX2-1, LDB2, CLEC2B, PADI2, KYNU, CCR2, GNAQ, PTEN, KHDRBS3, MAL, CD1E, GALNT11, DNAJB9, TADA2A,
XPO7, DEFB1, CHRDL1, MGP, YWHAZ, GPX3, PMEPA1, IFIH1, PEG3, CALD1, MAST4, MEF2C, CDH6, ITGA4, OLFM1, ASPN, PEBP1, FBXO28, STEAP1, CACNA2D3, SHTN1, VAMP8, MSRB2, GLB1L2, GSTT1,
PPP2R3A, DNTT, CGRRF1, KHK, UVRAG, SPINT2, KCNJ16, TNFAIP3, EIF3E, RABGAP1, RPL36, UFM1, TXNDC9, OLFML3, SLC47A1, PARM1, DES, NUSAP1, PAH, PHLDA2, RGS5, FXYD2, DET1, CXCL14, SLC5A6,
TUBD1, TMEM47, CXADR, KLK6, MS4A4A, HPRT1, FILIP1L, PWP1, CRIP1, IFI6, RNF139, DYRK3, GALNT6, MATN2, PCTP, TLR7, ESRP1, KLF10, NDN, AIF1, CD2, RTP4, PHF11, F2R, ABHD10,
GATM, MRPS33, MAFB, THY1, ALDH1A2, HOXA5, HTR2B, SP110, TRIM38, FAM162A, ARHGAP32, NR2F2, IMPA2, RCAN1, RHOBTB1, AK4, DPP4, P2RY2, DHTKD1, DPYSL2, SNHG32, TRPM4, DDX11, INAVA, IGF1,
PLPP1, MAOA, GUCY1B1, CSDE1, CUBN, TRIM22, OASL, TBX2, TSPAN31, NOX4, LST1, MYO1C, ATP6V1G1, WASHC3, SORD, SLC3A1, ACE2, ACTA1, PDGFC, ISOC1, CLNS1A, NOD2, VSNL1, STX3, FLT3

Decreased expression (247):
MAGEA3, CHP1, MT1X, MT1M, PFKFB3, MT1E, ARNT2, MT1G, POU2AF1, FGFR3, CHI3L1, GRIA2, DNAJA3, IGFBP2, KRT18, BTBD3, PAX5, CXCL13, MT1F, PRAME, TIMP1, MMP2, KLF5, SPRY2, MAGEA12,
ANPEP, CD320, ID1, PTCH1, SLC26A2, ELANE, BASP1, PON2, CSF2RB, PGD, MT1H, TRIB3, SLC38A1, UXT, ZIC1, G6PD, SLPI, TPD52, ASNS, DEFA4, MMP9, OLFM4, RUNX3, HYOU1, SIK1,
CLU, CD19, SEC14L1, PLEKHM1, CD40, ADAMDEC1, SLCO4A1, MT1HL1, CA2, GABRE, MAGEA4, FGFR2, MXRA7, EZR, RGS13, CEACAM8, VPREB3, TPSAB1, BEX3, ANKRD10, GOLM1, SERPINE2, LUM, DOCK9, ADI1,
MGLL, HMGCS2, CYTL1, PENK, ALDH3A1, COL2A1, LTF, CD72, SLC26A3, HCRT, STK10, GOLGA8A, RAB13, C1QA, FADS3, ABCC1, FBN2, JCHAIN, RHOBTB3, FKBP4, TAC1, BRD4, MAEA, FGFR1, TENT4A,
P2RX5, PLTP, SUPV3L1, SGK1, NBPF10, CHST2, ALOX5, GAS7, GOLIM4, MBOAT2, C1QB, VPS72, ZNF395, SRGN, ADSL, PCDH9, ORC1, CLCA1, BACH2, PRTN3, RPS6KA5, CD79A, STC2, MEOX2, MET,
NEAT1, KLF9, LEF1, ABCA8, CD63, CA12, FAM171A1, NIT1, CRP, PFKM, WDR13, DEFA5, MAGEA1, RAB8A, GUSB, TGIF1, SCGB1A1, GSTA1, CDK11A, PRKD3, C1S, FUCA1, IL1R1, MUC2, CLC,
MICAL2, PLA2G4A, EXOC7, MT2A, TFPI2, CNN3, GABRP, S100P, FKBP11, CNTN1, ABHD3, UGT2B17, CD55, PRCC, BTG3, ACP2, ANO3, RNF115, CD22, TAF15, LRPAP1, FNDC3B, WDR19, TRIO, KIF5B,
EIF5, CACNA2D2, EGFL6, B4GALT5, PRR15L, EMID1, MECOM, SMARCC2, FZD10, GJA1, SOD2, SLBP, AUTS2, LGALS4, TFF3, RNPS1, PFDN2, NCSTN, CHD7, WTAP, DYNLL1, GNA11, RELN, UGT2B15, SOCS1,
MAVS, HERC2, EMP3, UGDH, AURKB, ELAPOR1, SECISBP2L, MAPK8IP3, KRT17, UGT2B28, SLC7A5, ATP9A, SHOX2, MFAP2, PILRB, TUBA4A, AKR1C3, PALM, ITPR3, ATP2B1, EIF3B, MOGS, JMJD6, LRIG1, MYBL1,
CLCN7, GBA1LP, PLPP2, PTP4A1, COL3A1, MT3, PSD3, MBTPS1, PERP, TSPAN13, AKR1C1, ADARB1, SDF4, TUT4, POU4F1, ALB, MARCHF6, CTSL, MS4A3, SPTBN1, AKR1B10, NDRG2
